Cell-essential genes in NCI-H2110
Homo sapiens, BioGRID ORCS

To identify gene hits at an FDR < 0.05, ORCS estimated FDRs for the CERES Avana dataset using customized gold-standard positive and negative sets of genes. The custom positive set included genes essential in at least 90% of cell lines in both the CERES Avana dataset (PMID:29083409) and the 10 lines included in Bertomeu et al. (PMID:29038160). The custom negative set included genes essential in zero cell lines from one of the two datasets and in <=10% of the other dataset.

Cells: NCI-H2110 (Lung Cancer Cell Line)
Setup: Timecourse, 21 Days
Phenotype: cell proliferation
Library: Avana (CRISPRn, knockout, Cas9)
Format: Pool, negative selection
Genes scored: 17670
Analysis: CERES
Hit criterion: Score.2 (FDR) < 0.05
Study: Meyers RM (2017), PMID 29083409

Hits (1724):
RAN, POLR2L, TBC1D3C, TXNL4A, FAU, PSMB3, DBR1, FARSB, SARS1, SNRPE, MED11, SS18L2, YRDC, CTCF, RACK1, VCP, KPNB1, CDCA8, CDC123, PSMA3, CHAF1B, CDC45, CCT3, PCNA, WEE1,
NIP7, GINS2, SF3B5, RPS11, POLR1C, PSMB4, COPS6, PSMD7, POLR3K, PSMA1, PRPF38B, SNRPD1, DPAGT1, DDX49, POLR2B, MED30, PPWD1, PSMA6, SNRPA1, LSM2, RPL4, RPS20, SNRPF, BUB3, GEMIN5,
MYC, SRSF7, RPP21, VPS25, CCNA2, NCAPG, PRPF8, AARS1, COPG1, DONSON, PSMD14, DYNLRB1, RRM1, ANKLE2, RPL12, CENATAC, SF3A1, PLK1, DHX37, H3C15, KIF11, CCT4, HYOU1, GUK1, CENPW,
COPB1, LUC7L3, POLR3H, CDK1, CDC16, RNPC3, ZPR1, SNRNP200, RPL37, NUP93, TRAPPC4, AIRIM, SAP30BP, UTP4, INTS3, EEF2, SMG1, SNRPB, PUF60, RPS9, ANAPC11, POLR3B, CDC20, NOP56, COPE,
PRELID1, EIF2S1, TBC1D3H, SRSF3, POLR3A, NUP43, SRSF2, SF3B4, PSMB5, CRNKL1, RFC3, DTL, CDC23, CFAP298, CNOT3, RUVBL1, POLR2J, DYNC1H1, DDB1, RPL9, DDX41, RSL24D1, XRCC6, DDX56, NCAPG2,
INTS11, PAFAH1B1, RPL23, NEDD1, RPL27, RPS13, CIAO1, SBDS, RPS25, XRN2, SUPT6H, PCBP2, RACGAP1, DNAJC17, CDC27, ATP2A2, GTF2B, POLE2, WDR82, CLNS1A, HNRNPK, WDR7, U2AF2, PRPF31, NARS1,
DAD1, WDR43, PSMB6, NCBP2, SFPQ, PDRG1, SPC24, HAUS1, SMU1, POLR2C, LRR1, RPL18, THAP1, RPAP1, PRPF19, NUDT21, SF3A2, COPB2, TAF7, INTS6, CRCP, ARIH1, SMC4, SYF2, HSPA9,
CHMP6, RBM39, SNRNP25, MTBP, CDK7, HDAC3, DHX8, CIAO3, EIF4A1, PHF5A, ATP6V1F, TSR1, ZNHIT2, POLR2D, CDT1, ALG11, MMS22L, BIRC5, RPL24, SUPT5H, POP5, GINS1, DUT, TIMELESS, RPS29,
BUD23, UBE2N, PPP1R2, EIF5, GTF3A, EXOSC6, SAE1, GPN1, ORC6, GTF2A2, SNRPD2, UTP15, RBM25, PSMD3, NUP133, ELP3, RAD21, SF1, NAE1, PSMA7, U2AF1, NCAPD3, RBM22, RPA1, TRRAP,
PPP1R8, XAB2, ALDOA, TUBB, DCTN6, RRM2, SEC13, WDR75, HARS1, RNPS1, TMED7, FMC1-LUC7L2, DTYMK, ATP6V0C, TINF2, POLR1A, PWP2, CHMP2A, FBL, YJU2, PHB1, RPL6, METTL16, NHLRC2, SNAPC1,
SDE2, SLC39A7, MDN1, RRS1, PSMA2, DHX33, TUT1, ISCU, DYNC1I2, ZMAT2, UBE2M, LSM8, MTREX, GPN2, THOC1, RCC1, WDR18, POLR2I, TXN, SF3B3, ATP6V0B, ETF1, ELP6, TAF6, RPS16,
PSMD6, ALG2, MAT2A, YARS1, TOP2A, KARS1, SRP14, XPO1, POLE, MAK16, CAPZB, TRNT1, RPL37A, DNAJC9, COG3, PMF1, RPL7A, RPS15A, PMPCB, SNAPC5, RPS15, UBL5, ATP1A1, TUBGCP2, HSPE1,
ATP6V1B2, TANGO6, ECT2, NDC80, NSF, PRC1, PSMD4, NELFB, WDR1, CPSF4, LSM7, CHEK1, INTS9, CPSF2, CHERP, FCF1, RFC2, RPLP0, PLA2G10, COPA, PDCD2, URB1, SLC7A6OS, RPAIN, RPA2,
EXOSC4, PRELID3B, KRI1, UTP20, BRF2, EIF3CL, MARS1, ESPL1, CCDC86, RPL26, SF3B1, RPS19, RPS6, TAMM41, CIAO2B, ACTR1A, EIF3A, EEF1A1, SOD1, SMN2, GPS1, DHDDS, PSMB2, PSMA5, SYS1,
IMP4, BUD31, RPL7, NFS1, PSMD1, CKAP5, MCM5, NEDD8, LONP1, DNM2, RPS18, TAF5, SMC2, KIF18A, SNAPC2, AURKB, CDC5L, GPN3, POLR1F, PABPN1, PPP2R1A, ANAPC1, PFDN2, VHL, RPL5,
RPL11, POLR1B, RPL17, COPS4, UBTF, POLR2E, SNRPG, RPS17, NUF2, SCAP, TBCB, CHMP5, TOMM22, AFG2B, TOMM40, EIF3G, SEC61A1, RNGTT, NSMCE3, RUVBL2, PPP2CA, INCENP, PSMA4, RPS3, RPL10A,
ANAPC2, RABGGTB, KANSL3, GRPEL1, INTS5, RPS8, RPL8, CSNK2B, BUB1B, GINS3, VIRMA, BMS1, ARCN1, PSMC6, SPCS3, MAD2L2, CARS1, TRMT112, PKM, MASTL, CDC42, PSMD11, PAM16, YKT6, PABPC1,
KIF23, THOC7, PTPA, EBNA1BP2, DDX42, SNW1, UBA2, CENPK, DARS1, NOP2, EIF2B3, RGPD6, ACTL6A, SRSF11, CLTC, NRF1, WDR55, WNK1, SRP54, POLD3, NOP10, EIF4A3, AURKA, UBR4, WDR12,
CLP1, NOC3L, WDR74, DPH3, WDR77, CDC7, TCP1, RPS27A, IPO11, LTO1, SRRM1, NVL, PSMC2, TPR, DCTN5, ARMC7, EIF3B, YARS2, VPS13D, TRAPPC11, HNRNPM, ANAPC15, SRP72, PELP1, RPS27,
CDC6, PRIM1, PGS1, CTDP1, TUBG1, PRPF38A, PELO, SNRNP70, POLR2A, MCM7, SNAPC3, TOP3A, NOC4L, TBCC, PMPCA, PCBP1, IMP3, EPRS1, SPOUT1, NMT1, H3C13, ERH, NOP58, WBP11, RPE,
TIMM10, POLR3F, NUP205, PSMC3, LSG1, BORA, DDX10, TMEM258, PSMG4, MFAP1, ELOB, SMG5, SRBD1, TNPO3, RRP12, NUP85, NUDC, GSPT1, COPS5, PPP4C, UTP3, PPIL4, HINFP, DMAP1, EIF3I,
CWC22, PSMD13, ATP6V1G1, TUBGCP5, LYRM4, BOP1, DDX55, NIFK, PKMYT1, PSMG3, EXOSC3, NAA50, ROMO1, CUL1, IK, NRBP1, RPS14, OSGEP, SBNO1, MED26, USP5, LSM3, TRAPPC1, COPS3, SNRPD3,
PI4KA, ELP5, TERF2, MCM4, UPF1, TRAPPC3, PAK1IP1, EIF3H, SNRNP35, CDK9, EIF3M, TONSL, SPC25, CACTIN, THOC3, GNL2, EIF3E, EEF1G, SGF29, EFL1, HNRNPH1, WDR3, MED4, ESF1, TPX2,
RPN1, NLE1, ACTR2, CMTR1, PFDN6, RPL32, CHD4, PFN1, ZRANB2, BYSL, MIS18A, RFT1, RBM28, KCMF1, PSMC5, RPL14, WARS1, DDX27, RPS5, SNUPN, RNMT, NOL9, CDK2, IPO13, HSPD1,
NUP62, ST20-MTHFS, TAF1C, SCFD1, TARDBP, DDX47, NOL6, TARS1, SUPV3L1, USP36, EIF3D, HNRNPC, IRS2, RPL38, SNIP1, SLU7, TTC27, EXOSC8, CSTF1, ABCE1, SENP6, FOXD4, PGD, PCF11, NRDE2,
CPSF6, RPS3A, MED8, METTL14, ANAPC13, ZBTB35, PDCD11, RBBP4, NACA, ZMAT5, SSRP1, OR4F4, PAXBP1, VPS41, TRAPPC5, RPS24, NOL10, SKA3, GTF2E2, PNN, RAE1, CPSF1, EIF1AD, MRPL57, RPF1,
RABGGTA, TCOF1, WDR5, SNRNP27, NOP14, SRFBP1, RPL35, RPLP2, RPS28, RPP30, RRN3, SMC3, VMA22, SEM1, RPAP2, POP1, PTDSS1, POLR1H, SART3, DHX15, NCAPD2, MTOR, NHP2, MCM3AP, NUS1,
RPS2, MOCS3, CSE1L, TICRR, NXF1, VPS4A, BRF1, PRPF4, NPLOC4, FBXO5, RBBP5, GINS4, NMD3, TIMM44, SNU13, ZNF830, UFD1, H2BC11, SON, SF3A3, UBE2Q1, ATP6V1A, CDC40, HEATR1, ZBTB11,
SNAP23, TOPBP1, IARS1, PRPF6, ALG14, NDOR1, SEH1L, IPO7, GRWD1, MRPL21, RRP15, RAD17, NUTF2, PDAP1, PPP1R15B, RBM8A, ACTR10, PSMD12, ABCF1, CRLS1, VPS33A, ESS2, RSL1D1, CWF19L2, CENPT,
CFLAR, GTPBP4, POLR2G, ACTR6, CENPN, RPL19, TTC1, NOP9, KTI12, CDCA5, AFG2A, CDC73, BUD13, ALG1, RPL27A, GTF2A1, UPF2, RMP64, UBE2D3, TMA16, TLN1, LSM4, DDX59, GTF2E1, PRMT1,
COPS8, SF3B2, VARS1, PPA1, MYBL2, POLA2, SAP18, URM1, RNF4, GEMIN4, ANAPC4, CAP1, UBA3, RAD9A, NFYC, ADSL, CFDP1, GTF2H4, STRAP, NPAT, CCNH, ELAC2, NSMCE1, GEMIN6, MIS18BP1,
GGTLC2, KAT8, RPP40, NPEPPS, POLD1, THOC5, NAA15, DCTN3, PPAN, PSMD2, SMARCB1, VPS28, SHQ1, CMPK1, ARL2, PRPF3, OTOP1, ANAPC5, NAA20, IER3IP1, CTNNBL1, NAPA, ANLN, NUP88, RBM17,
FNTB, MCM3, DDX18, DDOST, SRCAP, ELP1, ANKRD20A2P, UBAP1, SETD1A, RPS12, LETM1, SRSF1, CHCHD4, EIF4B, BIRC6, PSMB7, TUBA1C, DDX51, CENPA, TPT1, TUBGCP3, HAUS6, QARS1, INTS7, TYMS,
YJU2B, HSPA5, CFL1, SDHD, SRP19, POLR2F, SRSF10, SLC39A10, DDX54, SMNDC1, MED17, SETD2, NUP98, ZNG1B, SFSWAP, SACM1L, SNRPC, RBM19, CPSF3, PPP1R12A, RPL15, SEC16A, MED18, NUBP2, RPL34,
GAPDH, LENG8, TTK, CLK2, PPP1R10, ORC4, HECTD1, USP8, DENR, THAP11, PHAX, CCDC174, UXS1, EFTUD2, CEP43, YPEL5, ILF2, TAF10, GBF1, TBL3, GGPS1, AQR, NSA2, SART1, MRPL4,
KIF20A, ZNF687, INTS4, WDHD1, GGNBP2, USP37, PNPT1, RAB6A, EXOSC2, RPL18A, TSEN54, FAM133B, TMX2, MED7, POLR1E, MNAT1, RPN2, MRPS23, LSM6, DHPS, NAA25, INTS1, RAD51, MRGBP, AHCTF1,
TTI2, CCT2, RPA3, RIC1, HAUS5, HMGN2, SLC2A1, TRAPPC8, CXXC1, SSU72, KHDC4, PES1, RAC3, CCNK, RPL3, U2SURP, RPL31, POLR3D, WDR73, DNAAF10, UFM1, NOP53, TRIAP1, GMPS, BRD4,
MRPL10, ICE1, CTU2, RPL36, ZNF407, CTPS1, KRR1, FAM86B1, CIAPIN1, ISY1, TICAM2, ICE2, ENO1, COPS2, BCLAF1, WTAP, COASY, ZCRB1, TADA2A, INS, ORC1, BRIX1, TAF8, LCE1C, CHAF1A,
POLR2H, PTPN23, PRPF40A, EXOSC10, NAT10, PSMB1, RPL23A, PPP6C, RBAK-RBAKDN, TGS1, SIN3A, ERCC2, IPO9, HYPK, SUGP1, ELL, EIF5A, CENPH, TSC22D2, NOTCH2NLA, H2BC13, TRA2B, ARGFX, TRAIP, MST1,
EIF3F, CHORDC1, GARS1, RPSA, RPL7L1, EXOC3, FIP1L1, MCM2, DDX23, OSTC, PTBP1, NCBP1, EIF2B2, ATP6V1C1, MED6, EXOSC7, RBM14, EDC4, HMGCS1, EPOP, NKAPD1, RPL13, TTF2, RANBP1, RAB18,
GLE1, RTCB, WDR46, RPAP3, DSN1, GOSR2, RIOK1, MARS2, KRTAP5-7, VPS18, PRDM10, SKP1, CDIPT, ELP2, RBBP8, RPRD1B, VPS51, RUMY2, CEP192, NUBP1, CHMP3, RNF8, PRMT5, UBE2H, UBE2I,
MVK, NUP214, SPCS2, UNC45A, STX5, TFRC, DHX16, NUP107, KRABD5, DDX46, GEMIN7, WDR25, EXOSC5, AQP7, PLK4, DCTN2, COPZ1, HAUS8, CDC37, KRTAP4-2, PREB, SKA1, DR1, TIMM13, ELOA3BP,
BAP1, SKP2, UTP25, EEF1B2, RBM42, NUCLEOLIN, MRPL27, BANF1, RPS23, TFDP1, ATP6V1H, USP7, EIF4E, PIK3C3, MEPCE, AP2S1, REV3L, GTF3C6, AK6, DTX2, PWP1, TBCA, ECD, SRRM2, BRD8,
MRPL33, UNC50, SLBP, RGP1, ATR, BARD1, MRPS21, RBM48, ALG1L1P, E2F3, NAPG, SASS6, NPIPA1, AAMP, CCNB1, PPP1CA, NDUFS5, MED22, PDCD6, HNRNPCL1, MRPL38, MRPL39, ZFC3H1, ILF3, EIF2B4,
NFYB, POLR2K, POU5F1B, TARS2, ADAMTSL4, NDUFAB1, EEF2KMT, MRPS34, GRB2, NDUFB4, SRPRA, CHMP7, YEATS2, GTF3C1, TEX10, NCAPH2, DHFR, MRPS11, AP2M1, PRRC2A, SGO1, RPL41, ZC3H8, MOK, SUPT16H,
COPS9, RFC5, EIF2B1, YY1, AKIRIN2, GNB1L, TBCD, RIOK2, TRPM7, POLR3E, INTS10, COX5A, MZT1, INTS13, MED28, IARS2, MOG, NOP16, RNF168, TSG101, COG4, ACTB, PPP1R7, POLR3C, EXOSC1,
MED29, ATP6V1E1, BRCA2, GSTT2B, PPP1CB, CNOT9, VMP1, PDE12, ACTR8, ATP5MF, HAUS4, MRPS6, EIF4G2, VMA12, LSM11, CSTF3, LAMTOR4, RAD51D, MLST8, MRPL14, CCT8, LCMT1, HNRNPU, CYC1, ZNHIT6,
IFITM2, DDX5, NOC2L, YTHDC1, CDC26, EIF2B5, C19orf53, ATP6V1D, TAF2, METAP1, LARS1, MRPL36, ACIN1, CINP, STX18, DBF4, EIF2S2, PPP4R2, SMIM7, LSM5, SDHAF1, TFB2M, SPDL1, SYMPK, COX7C,
EIF6, H2BC18, RAB7A, NUP160, BRCA1, RABIF, C9orf78, ZNG1E, RAC1, NOB1, RPTOR, PFDN1, ZNF254, TMEM167A, TFAM, H2BC21, LRRC14B, RPS7, GAR1, PCID2, METTL3, CLSPN, PLRG1, MSTO1, COG7,
UTP18, PYROXD1, CDAN1, TADA3, ING3, POLD2, EP400, TMED9, MRPL53, PSMC1, TAF6L, FEN1, BANP, MMS19, HSD11B1L, GOLGA8K, SSBP1, GOLGA8N, ALYREF, NPB, REXO2, SLC25A10, RTF2, PGBDF, GNL3,
GTF2H2C, NCAPH, 729574, SEPHS2, TTI1, RPLP1, SNRNP48, CAB39, ZBTB17, RTRAF, ROPN1L, MPHOSPH10, IMPDH2, UROD, PTTG1, CCP110, AFG3L2, KIF20B, CCT5, TUBB8, DNAJA3, TOP1, H2AC20, USPL1, DNAJC8,
GTF2H1, RPP14, PPP2R3C, STON1-GTF2A1L, TRNAU1AP, MBTPS1, RNF20, TAF4, ISG20L2, NUP153, PPARGC1B, BOLA2, BUB1, EEF1E1, CNOT2, ERAL1, MTRNR2L8, GCN1, BCAS2, HOXC10, COQ2, SNRPB2, PALB2, RMND5A, SPATA31A6,
PUM1, COG1, C1QTNF4, NDUFA9, DDX6, UQCRFS1, CTR9, IFITM3, LOC7795, UBQLN4, ZNF816-ZNF321P, ZC3H18, MRPL9, PGAM1, SF3B6, SEC61G, RNF40, TUBGCP4, ZBTB7A, MCL1, KDM8, GRK2, NSRP1, FLII, KIN,
NELFA, CUL2, YAE1, HEMK2, PPP1R11, C3orf38, EWSR1, ARPC4, LINC02875, PHB2, LENG1, CENPE, ASF1B, SARS2, SRP68, HSD17B12, CCDC59, MRPS12, LST1, NAA35, H2AC18, GFER, ZNF492, MRPL45, SRRT,
NOLC1, KAT5, EMC7, VEZT, INTS14, ZNF559, ANKRD36, ZNG1C, RCOR1, TRIP13, RTF1, WDR48, ZNF609, H3-3A, TXNL4B, KLC2, DPPA5, PNKP, CFAP20, INTS15, RRP1, VRK1, TAPT1, SIMC1, URI1,
NPM3, PHF12, THG1L, UTP11, FTSJ3, CDK11A, EIF1, OR7A10, SMG6, DCTN4, OR4N2, XRCC5, SURF6, VPS35, MYO9B, DPH6, MIOS, C16orf86, NBPF3, TFIP11, CNOT1, OR4K1, SRP9, CEP131, SCYL1,
COG2, DDX11, PCDHA4, EARS2, SUMO2, MRTO4, RINT1, HAPLN2, SMC6, ARPC2, TKT, UTP23, ARF4, CYB5R4, TWNK, NDUFB6, CCAR1, ENSA, MRPL54, DNLZ, WDR83OS, H4C15, ZNF253, SMARCE1, ZNF574,
NDUFA6, ZNF468, ENTREP3, KNL1, UBA5, PFDN5, UQCRH, H2BC6, TEN1, UBE2L3, SEC63, PPME1, ANKRD49, EXOC4, DNAJC11, PPRC1, GLRX3, TIPRL, MRPL18, MRPL41, TMT1A, PPIH, SETD5, SSBP3, TSEN2,
CHTOP, SUGT1, WDR4, TRIM49C, RHPN1, VARS2, NASP, GPR61, RBBP6, CACNA1G, YEATS4, BRAT1, JMJD6, DDX24, MRPS26, ABHD11, OIP5, GON4L, GTF3C5, PRDX5, CRIPTO, FRG1, DHX9, WDR33, LINC03124,
IGF1R, TSNAXIP1, RPS21, PTCD3, MAGOH, UQCRC2, AQP10, MYH9, ZNHIT3, JAZF1, HNRNPL, TTC4, CYS1, CMIP, HAX1, FAM25G, PTAR1, HGS, TFAP2C, SETD1B, CCDC124, NDUFAF3, INTS8, DCLRE1B, DIAPH3,
BDP1, MKRN1, PRUNE1, ZDHHC22, KRAS, LRRC15, RRP7A, COQ4, PAF1, VPS29, IPO5, CEP85, ARPC3, COX5B, LTV1, UFL1, RFX5, DDN, EAF1, CEP152, TRIM37, PTPN11, CEP72, SETDB1, SPDYE2,
CLCC1, GOLPH3L, XPO5, EIF4G1, GPX2, KCNH3, MIS12, BARHL2, PYURF, EXOSC9, SDAD1, SUCO, NUP54, NUDT4, HSPA13, AASDHPPT, PLEKHN1, UBE2Z, NFATC2IP, FAAP20, TRMT5, PPIL1, SPTLC1, NOL8, EXOC5,
NDUFS2, LTAP1, TMCO6, HCN2, ZNF217, HMGB1, MRE11, ARID2, NSMCE2, DHODH, CCT6A, PTPMT1, UBC, MTPAP, DRAP1, ADRM1, WDR24, KATNB1, RFC1, SPRTN, RAB13, RTEL1, NOM1, HSF1, MRPS5,
H2AZ1, PPY, ZNF469, CEBPB, KCNJ9, DDX19A, BCL2L1, RCC1L, ELOC, USP10, CSDE1, WDR70, NDUFA2, PPIE, TPRKB, EIF3L, STIMATE-MUSTN1, SAP130, WDR26, GET1, CNIH4, MRPL16, STAT5A, OR2C1, RAD51C,
KMT2D, DDRGK1, ISCA2, TOMM20, EMC1, WHAMM, PRKRIP1, LIMS1, KIF2C, NPM1, CTC1, ARHGEF11, MAD2L1, NDE1, NUDCD3, RMI1, MRPS18A, RTTN, SERBP1, MTG2, SNRNP40, HSP90B1, NBPF11, SERF2, MAP3K7,
MAP3K11, TBCE, TCERG1, KRTAP10-1, ZWINT, YIPF5, SIGLEC14, RPL17-C18orf32, CPAMD8, SGCE, KRT8, ZDHHC11, CEACAM6, FNDC10, TACC3, HJURP, TM7SF2, NDUFAF8, ARL4D, GET3, VAC14, KDM2A, FOXD4L6, CTXN1, KIF27,
RICTOR, DYNC1LI2, SKIC8, GOLGA6L1, CENPC, TIMCC, SCNM1, AURKAIP1, MRPL15, RHOQ, PLAAT5, FERMT2, DNTTIP2, PDPK1, MIMS1, POTEG, TMED2, FNTA, DHX36, NFE2L2, FNBP4, TELO2, POLR1G, TEAD4, H2AC13,
MED31, GCSH, TBP, RNF31, ASB6, INTS2, COX17, UBE2C, GTF3C4, RAB4A, BHLHA15, ZNF317, ZDHHC7, RGPD2, LURAP1, CIRSR, NDUFS8, PTCD1, ACTR1B, ZNF207, ZNF367, HIRA, RRAGC, VPS16, UGCG,
ARFRP1, ZNF511, COG8, MRPL35, DNM1, ZMYND8, SLC7A5, EMC3, MARK2, NOL7, DDX20, PIGB, MRPL55, PSAT1, PIK3R4, RBMXL1, MAEA, ATP6V0E1, CSNK1A1, CTDNEP1, FOXM1, S100A7A, SP2, SINHCAF
